Organism: Homo sapiens
Source: Harmonizome dataset LINCS L1000 CMAP Signatures of Differentially Expressed Genes for Small Molecules
Set type: small molecule perturbation
Association: gene-small molecule associations by differential expression of gene following small molecule perturbation
Measurement: gene expression by L1000 assay

Increased expression (28):
QPRT FTH1 VTCN1 MCUR1 MYC ASNS SLC7A5 CEACAM1 LXN VAT1 MFAP5 DSP DDIT3 EIF4EBP1 MME PHGDH KRT23 SULF1 ATF3 GDF15 OBSL1 NEDD9 CBS TRPS1 DDIT4
CHAC1 PLPP2 GADD45B

Decreased expression (18):
- 1060P11.3
- AK1 (adenylate kinase 1)
- BIRC5 (baculoviral IAP repeat containing 5)
- CCNF (cyclin F)
- CDC25A (cell division cycle 25A)
- CX3CR1 (C-X3-C motif chemokine receptor 1)
- DES (desmin)
- HOPX (HOP homeobox)
- HS3ST1 (heparan sulfate-glucosamine 3-sulfotransferase 1)
- IL1RN (interleukin 1 receptor antagonist)
- JPT1 (Jupiter microtubule associated homolog 1)
- MAGEB2 (MAGE family member B2)
- NAV3 (neuron navigator 3)
- NUP85 (nucleoporin 85)
- PMP22 (peripheral myelin protein 22)
- SRSF6 (serine and arginine rich splicing factor 6)
- SYNE1 (spectrin repeat containing nuclear envelope protein 1)
- ZCCHC24 (zinc finger CCHC-type containing 24)

Set: BRD-K86110682_-666_MCF7_24.0_h_10.0_um
